Organism: Homo sapiens
Source: Harmonizome dataset Tahoe Therapeutics Tahoe 100M Perturbation Atlas
Set type: drug perturbation
Association: gene-drug perturbation associations by differential expression of gene following drug perturbation
Measurement: gene expression by RNA-seq

Increased expression (100):
- NDRG1 (N-myc downstream regulated 1)
- POTEF (POTE ankyrin domain family member F)
- CTNNB1 (catenin beta 1)
- TRIO (trio Rho guanine nucleotide exchange factor)
- GPRC5A (G protein-coupled receptor class C group 5 member A)
- APLP2 (amyloid beta precursor like protein 2)
- MSN (moesin)
- MYH9 (myosin heavy chain 9)
- SDC4 (syndecan 4)
- TSC22D2 (TSC22 domain family member 2)
- FN1 (fibronectin 1)
- FTH1 (ferritin heavy chain 1)
- PLEC (plectin)
- GAPDH (glyceraldehyde-3-phosphate dehydrogenase)
- ASPH (aspartate beta-hydroxylase)
- ITGA2 (integrin subunit alpha 2)
- PABPC1 (poly(A) binding protein cytoplasmic 1)
- CCNL1 (cyclin L1)
- G0S2 (G0/G1 switch 2)
- UBA6 (ubiquitin like modifier activating enzyme 6)
- BHLHE40 (basic helix-loop-helix family member e40)
- MAL2 (mal, T cell differentiation protein 2)
- ELF3 (E74 like ETS transcription factor 3)
- HSPA8 (heat shock protein family A (Hsp70) member 8)
- ERO1A (endoplasmic reticulum oxidoreductase 1 alpha)
- RNF145 (ring finger protein 145)
- FHIP1A (FHF complex subunit HOOK interacting protein 1A)
- DHX15 (DEAH-box helicase 15)
- MT2A (metallothionein 2A)
- HSP90AA1 (heat shock protein 90 alpha family class A member 1)
- DCBLD2 (discoidin, CUB and LCCL domain containing 2)
- MYO5B (myosin VB)
- ADAM9 (ADAM metallopeptidase domain 9)
- ATP2B4 (ATPase plasma membrane Ca2+ transporting 4)
- HMGA1 (high mobility group AT-hook 1)
- LAMB3 (laminin subunit beta 3)
- EZR (ezrin)
- TXNIP (thioredoxin interacting protein)
- FNDC3B (fibronectin type III domain containing 3B)
- CLDN4 (claudin 4)
- PCBP2 (poly(rC) binding protein 2)
- LOC112694756 (uncharaterized LOC112694756)
- VEGFA (vascular endothelial growth factor A)
- UGCG (UDP-glucose ceramide glucosyltransferase)
- NFKBIA (NFKB inhibitor alpha)
- BNIP3L (BCL2 interacting protein 3 like)
- HNRNPA1 (heterogeneous nuclear ribonucleoprotein A1)
- RASA2 (RAS p21 protein activator 2)
- AKAP13 (A-kinase anchoring protein 13)
- EEF2 (eukaryotic translation elongation factor 2)
- TPM3 (tropomyosin 3)
- MAP4K5 (mitogen-activated protein kinase kinase kinase kinase 5)
- RPL3 (ribosomal protein L3)
- SEMA3B (semaphorin 3B)
- SLC2A1 (solute carrier family 2 member 1)
- KDM6A (lysine demethylase 6A)
- SMURF1 (SMAD specific E3 ubiquitin protein ligase 1)
- SREK1 (splicing regulatory glutamic acid and lysine rich protein 1)
- FAM3C (FAM3 metabolism regulating signaling molecule C)
- RBM25 (RNA binding motif protein 25)
- DSCAM (DS cell adhesion molecule)
- SMAD3 (SMAD family member 3)
- PPARD (peroxisome proliferator activated receptor delta)
- FLNA (filamin A)
- PTK2 (protein tyrosine kinase 2)
- GPX4 (glutathione peroxidase 4)
- HSP90AB1 (heat shock protein 90 alpha family class B member 1)
- YTHDC1 (YTH N6-methyladenosine RNA binding protein C1)
- MYO10 (myosin X)
- PTPN12 (protein tyrosine phosphatase non-receptor type 12)
- RNF19A (ring finger protein 19A, RBR E3 ubiquitin protein ligase)
- DIAPH1 (diaphanous related formin 1)
- P4HB (prolyl 4-hydroxylase subunit beta)
- RUNX1 (RUNX family transcription factor 1)
- TNIP1 (TNFAIP3 interacting protein 1)
- DHX9 (DExH-box helicase 9)
- ANXA5 (annexin A5)
- NR3C1 (nuclear receptor subfamily 3 group C member 1)
- TFG (trafficking from ER to golgi regulator)
- TJP2 (tight junction protein 2)
- NFKB1 (nuclear factor kappa B subunit 1)
- BRD2 (bromodomain containing 2)
- BCL2L1 (BCL2 like 1)
- JUP (junction plakoglobin)
- NFKBIZ (NFKB inhibitor zeta)
- B4GALT5 (beta-1,4-galactosyltransferase 5)
- UBE2E1 (ubiquitin conjugating enzyme E2 E1)
- MIER1 (MIER1 transcriptional regulator)
- CD46 (CD46 molecule)
- SLMAP (sarcolemma associated protein)
- DUSP5 (dual specificity phosphatase 5)
- RALGPS2 (Ral GEF with PH domain and SH3 binding motif 2)
- RPS2 (ribosomal protein S2)
- ANXA1 (annexin A1)
- FXR1 (FMR1 autosomal homolog 1)
- LAMC1 (laminin subunit gamma 1)
- RTN4 (reticulon 4)
- CTSB (cathepsin B)
- ELL2 (elongation factor for RNA polymerase II 2)
- EEF1A1 (eukaryotic translation elongation factor 1 alpha 1)

Decreased expression (100):
- PTMA (prothymosin alpha)
- TMSB10 (thymosin beta 10)
- HSP90B1 (heat shock protein 90 beta family member 1)
- HSPA5 (heat shock protein family A (Hsp70) member 5)
- FTL (ferritin light chain)
- TMSB4X (thymosin beta 4 X-linked)
- EXT1 (exostosin glycosyltransferase 1)
- RPL35A (ribosomal protein L35a)
- LPP (LIM domain containing preferred translocation partner in lipoma)
- LIMCH1 (LIM and calponin homology domains 1)
- CANX (calnexin)
- PARP14 (poly(ADP-ribose) polymerase family member 14)
- FBXO32 (F-box protein 32)
- TPT1 (tumor protein, translationally-controlled 1)
- RPL34 (ribosomal protein L34)
- RPLP1 (ribosomal protein lateral stalk subunit P1)
- EIF1 (eukaryotic translation initiation factor 1)
- CCND1 (cyclin D1)
- IFI16 (interferon gamma inducible protein 16)
- TPM4 (tropomyosin 4)
- ZSWIM6 (zinc finger SWIM-type containing 6)
- RPS24 (ribosomal protein S24)
- IFIH1 (interferon induced with helicase C domain 1)
- VCL (vinculin)
- SAMD4A (sterile alpha motif domain containing 4A)
- EPCAM (epithelial cell adhesion molecule)
- AP3B1 (adaptor related protein complex 3 subunit beta 1)
- YWHAZ (tyrosine 3-monooxygenase/tryptophan 5-monooxygenase activation protein zeta)
- IGFBP3 (insulin like growth factor binding protein 3)
- GFPT1 (glutamine--fructose-6-phosphate transaminase 1)
- GNAS (GNAS complex locus)
- TTC3 (tetratricopeptide repeat domain 3)
- F3 (coagulation factor III, tissue factor)
- IFI6 (interferon alpha inducible protein 6)
- LMO7 (LIM domain 7)
- S100A10 (S100 calcium binding protein A10)
- ARHGAP5 (Rho GTPase activating protein 5)
- FNIP1 (folliculin interacting protein 1)
- PDLIM5 (PDZ and LIM domain 5)
- EIF2AK2 (eukaryotic translation initiation factor 2 alpha kinase 2)
- SEC31A (SEC31 homolog A, COPII component)
- FBXO34 (F-box protein 34)
- STAT1 (signal transducer and activator of transcription 1)
- TMEM263 (transmembrane protein 263)
- BZW1 (basic leucine zipper and W2 domains 1)
- VIM (vimentin)
- NPM1 (nucleophosmin 1)
- SH3KBP1 (SH3 domain containing kinase binding protein 1)
- RAI14 (retinoic acid induced 14)
- COXFA4L3 (cytochrome c oxidase associated subunit FA4L3)
- RPL31 (ribosomal protein L31)
- ARHGAP20 (Rho GTPase activating protein 20)
- TM4SF1 (transmembrane 4 L six family member 1)
- COPB1 (coat protein complex I subunit beta 1)
- MAP3K13 (mitogen-activated protein kinase kinase kinase 13)
- ARF1 (ARF GTPase 1)
- CEP350 (centrosomal protein 350)
- KDM3A (lysine demethylase 3A)
- SP100 (SP100 nuclear body protein)
- GOLGB1 (golgin B1)
- DDX60 (DExD/H-box helicase 60)
- RRBP1 (ribosome binding protein 1)
- EFNA5 (ephrin A5)
- WARS1 (tryptophanyl-tRNA synthetase 1)
- RPS25 (ribosomal protein S25)
- AHNAK (AHNAK nucleoprotein)
- EEF1D (eukaryotic translation elongation factor 1 delta)
- ARID4B (AT-rich interaction domain 4B)
- COPB2 (coat protein complex I subunit beta 2)
- RIGI (RNA sensor RIG-I)
- KRT18 (keratin 18)
- RNF213 (ring finger protein 213)
- PALLD (palladin, cytoskeletal associated protein)
- IFIT3 (interferon induced protein with tetratricopeptide repeats 3)
- TKT (transketolase)
- SOX4 (SRY-box transcription factor 4)
- ANKIB1 (ankyrin repeat and IBR domain containing 1)
- MCU (mitochondrial calcium uniporter)
- ISG15 (ISG15 ubiquitin like modifier)
- MYO1E (myosin IE)
- RAB11FIP1 (RAB11 family interacting protein 1)
- SQSTM1 (sequestosome 1)
- HDLBP (high density lipoprotein binding protein)
- MX2 (MX dynamin like GTPase 2)
- ZNF217 (zinc finger protein 217)
- S100A6 (S100 calcium binding protein A6)
- RAB5A (RAB5A, member RAS oncogene family)
- KRT7 (keratin 7)
- CALM1 (calmodulin 1)
- P4HA1 (prolyl 4-hydroxylase subunit alpha 1)
- HLA-E (major histocompatibility complex, class I, E)
- RAB7A (RAB7A, member RAS oncogene family)
- RAB1A (RAB1A, member RAS oncogene family)
- AHNAK2 (AHNAK nucleoprotein 2)
- HNRNPU (heterogeneous nuclear ribonucleoprotein U)
- CDK13 (cyclin dependent kinase 13)
- FUT8 (fucosyltransferase 8)
- MON2 (MON2 regulator of endosome-to-Golgi trafficking)
- RPL32 (ribosomal protein L32)
- RPLP0 (ribosomal protein lateral stalk subunit P0)

Gene set: Cysteamine (hydrochloride)_NCI-H2347
Cysteamine (hydrochloride) perturbation in NCI-H2347 cell line (Tahoe Therapeutics)
